Organism: Homo sapiens
Source: Enrichr library LINCS L1000 Chem Pert
Set type: genes differentially expressed after treatment with a drug or compound
Resource: https://clue.io/

Up-regulated or higher (52):
A2M, ABCA1, ACAT1, AMPD3, BACE2, C4BPA, CCL20, CFB, COL3A1, COL9A3, CP, CPM, CSRP2, DDAH1, DDX17, EIF1AY, ENO1, ETV1, FAM149A, FBN2, FN1, G0S2, GHR, GOLM1, GSTA4,
HAL, HGF, HLA-C, HSDL2, IFI6, INHBA, KDM5D, LARS1, LGALS3BP, LYN, MAP4K4, MXRA7, NMU, OSMR, PLS3, PSPH, RPS4Y1, RUBCNL, SCG5, SDC2, SEL1L3, SEMA3A, SLC4A4, SRPX, TFPI2,
TGFA, TSPAN8

Down-regulated or lower (74):
- ADO (2-aminoethanethiol dioxygenase)
- AHNAK (AHNAK nucleoprotein)
- AHR (aryl hydrocarbon receptor)
- ATF3 (activating transcription factor 3)
- BAG3 (BAG cochaperone 3)
- BAMBI (BMP and activin membrane bound inhibitor)
- BEX1 (brain expressed X-linked 1)
- CCNF (cyclin F)
- CDC25A (cell division cycle 25A)
- CDCA4 (cell division cycle associated 4)
- CDKN1B (cyclin dependent kinase inhibitor 1B)
- CITED2 (Cbp/p300 interacting transactivator with ED-rich tail 2)
- CLU (clusterin)
- CPB1 (carboxypeptidase B1)
- CXCL12 (C-X-C motif chemokine ligand 12)
- CYP1B1 (cytochrome P450 family 1 subfamily B member 1)
- DAXX (death domain associated protein)
- DDIT4 (DNA damage inducible transcript 4)
- DDX28 (DEAD-box helicase 28)
- DKK1 (dickkopf Wnt signaling pathway inhibitor 1)
- DNAJB1 (DnaJ heat shock protein family (Hsp40) member B1)
- DUSP4 (dual specificity phosphatase 4)
- ERBB4 (erb-b2 receptor tyrosine kinase 4)
- FKBP14 (FKBP prolyl isomerase 14)
- FOXA1 (forkhead box A1)
- FZD7 (frizzled class receptor 7)
- GATA2 (GATA binding protein 2)
- GATA3 (GATA binding protein 3)
- GLIPR1 (GLI pathogenesis related 1)
- GTPBP8 (GTP binding protein 8)
- HEXIM1 (HEXIM P-TEFb complex subunit 1)
- ID2 (inhibitor of DNA binding 2)
- IER2 (immediate early response 2)
- IER3 (immediate early response 3)
- IER5 (immediate early response 5)
- JADE2 (jade family PHD finger 2)
- JUND (JunD proto-oncogene, AP-1 transcription factor subunit)
- KRT7 (keratin 7)
- MAFB (MAF bZIP transcription factor B)
- MAPT (microtubule associated protein tau)
- MYC (MYC proto-oncogene, bHLH transcription factor)
- MYLK (myosin light chain kinase)
- NEDD9 (neural precursor cell expressed, developmentally down-regulated 9)
- NET1 (neuroepithelial cell transforming 1)
- NFIL3 (nuclear factor, interleukin 3 regulated)
- NFKBIA (NFKB inhibitor alpha)
- NR3C1 (nuclear receptor subfamily 3 group C member 1)
- PIK3R1 (phosphoinositide-3-kinase regulatory subunit 1)
- PLK1 (polo like kinase 1)
- PTGER4 (prostaglandin E receptor 4)
- RPP38 (ribonuclease P/MRP subunit p38)
- RRS1 (regulator of ribosome synthesis 1)
- S100A8 (S100 calcium binding protein A8)
- SCGB2A2 (secretoglobin family 2A member 2)
- SGK1 (serum/glucocorticoid regulated kinase 1)
- SLC30A1 (solute carrier family 30 member 1)
- SLC38A2 (solute carrier family 38 member 2)
- SNAP25 (synaptosome associated protein 25)
- SOX4 (SRY-box transcription factor 4)
- SUV39H1 (SUV39H1 histone lysine methyltransferase)
- TASOR2 (transcription activation suppressor family member 2)
- TBX3 (T-box transcription factor 3)
- TFAP2A (transcription factor AP-2 alpha)
- TFAP2C (transcription factor AP-2 gamma)
- TFF1 (trefoil factor 1)
- TIPARP (TCDD inducible poly(ADP-ribose) polymerase)
- TOB1 (transducer of ERBB2, 1)
- TSC22D2 (TSC22 domain family member 2)
- TSKU (tsukushi, small leucine rich proteoglycan)
- USP1 (ubiquitin specific peptidase 1)
- XBP1 (X-box binding protein 1)
- XIST (X inactive specific transcript)
- YTHDF1 (YTH N6-methyladenosine RNA binding protein F1)
- ZFP36L2 (ZFP36 like 2 zinc finger CCCH-type)

Gene set: LJP006 MCF7 3H-alvocidib-1.11
